Gene set: View De-Differentiation Central Nervous GSE118731 2
Species: Mus musculus
Database: Enrichr library RNAseq Automatic GEO Signatures Mouse
Study: GSE118731
Set type: genes differentially expressed between conditions of a GEO RNA-seq study

Up-regulated or higher (250):
Hoxc9, Gsg1l, Amer2, Kctd12, RP24-462N24.2, Tcf23, Grb7, Gm10356, Rab11fip1, Ddc, Gm12918, GM10715, GM21738, Gramd1b, Vangl2, Rasgrp4, Kmt2e, Rps6-ps4, Maob, Slc6a6, Ceacam1, Il5ra, Slc27a6, Adam11, Alas2,
Hal, GM11168, Fus, Anxa11, Rps23-ps2, Klf11, Rere, Syt7, Rab3c, Rhobtb1, Ankrd6, Deptor, Hbb-bt, Gm6563, Col14a1, Flvcr2, Egflam, Ankfn1, Cnot6l, Vstm2b, Degs2, Ctnna3, Lrp8, Rtp3, Ca4,
Traf5, Arpp21, Vmn1r-ps128, GM10718, Kbtbd11, Nrxn2, Fcgr2b, Dixdc1, Tfap2a, Cracd, Rnf152, Camk2n1, Cdk19, Gm45147, Rpl10-ps1, Mrgprh, Lrrc4b, Lfng, Scube2, Pet117, Qki, Itih5, Pdxk, Gm6649, GM10800,
Gm17229, Zfp36l1, Atp8a1, A930033H14Rik, Srl, Rpl38-ps2, Alpl, Nos1, Bbox1, Gm9006, Gm13835, Mfsd2a, Palmd, Wnk2, Lmntd1, Stra6, Hmgcs2, Nova2, mt-Nd5, Ltbp4, Isyna1, Ca14, Nfam1, Adamtsl1, Prkcb,
Tbx3, Tiam1, Nfia, Slc60a2c, Dnah5, Ptn, Gm15807, Coro2b, GM17535, Sgpp2, Gpr155, Sass6, Pld5, Slc26a10, Gm18342, Hspa1b, Map2k6, Bche, Alox12, Ptprd, Thra, Epha5, Gdpd3, R3hdm2, Slc19a3,
Serpina1b, Ankrd44, Nsg2, Stra8, Fmod, Fut8, Ulk4, Rel, Atp1a2, Gm13167, Pln, Dgat2l6, Mlph, Ndnf, Bcl6, Mtss2, Zfp366, RP23-61O11.12, Tdrp, Col25a1, Nat8f2, Gipc3, Slc9a4, Ceacam2, Atp13a5,
Sema3c, Slc39a10, Pllp, Efr3b, Ttr, Nhsl1, Hba-a2, Sp100, Acsl6, mt-Nd6, Slc38a5, Gm7416, Etl4, Pin4-ps, Asb18, Slc39a8, Il6ra, Gm15900, Slc8a2, Sobp, Fam13c, Gse1, Pou1f1, Pcdhb6, Gm15575,
Nr4a1, Adra1a, Edn3, Gucy2g, Plppr4, Or51e1, mt-Nd2, Gm4962, Crispld2, RP24-545I11.1, Tcf7, Gm20481, Prelp, Aplnr, Slc38a11, GM17305, Gm9403, Sema5a, Scn4b, Vwa3a, Madd, Ttyh2, Gm14741, Usp43, GM10720,
F830016B08Rik, Tent5c, Senp7, Slc38a3, GM10722, Satb1, Lnx2, Cdkn1c, Tnfrsf19, Mcf2, Prrt4, Mlc1, Gjc1, mt-Nd4, Sptb, Spta1, Prdm16, Nr2e1, Slc35f2, Slc9b2, Notum, Sycp1, Ldlrad3, Gm6092, Syn3,
Axin2, Nkd1, Serpina10, Plekhh2, Gm8498, Dbh, Slc22a8, Golim4, Atp1b2, Pate9, Nr4a2, Hlf, Ly6c2, Srarp, Gm6361, Fyco1, Ca5a, GM10717, Spock2, Rassf9, Dach1, Gm7340, GM10721, Pcp4l1, Hbb-bs

Down-regulated or lower (250):
2200002D01Rik, Abhd12, Acads, Acot9, Acp1, Adm, Agpat5, Akr1b8, Aldoa, Angpt2, Antxr2, Anxa1, Anxa2, Ap2s1, Apba3, Apex1, Aph1b, Apln, Arhgap22, Arrdc3, Asah1, Atp5f1e, Atp5mf, Atp5mg, Atp5po,
Atp6v1g1, Atp6v1h, Aurkaip1, Bax, Bcl10, Bean1, Calm1, Calu, Capg, Cav1, Cavin3, Ccn1, Ccn2, Ccng1, Cct3, Cct5, Ccz1, Cd109, Cd80, Cdc16, Cdc42ep3, Cdca4, Cdo1, Cdr2l, Cfl2,
Chchd1, Chpf2, Churc1, Ckap4, Clic1, Colgalt1, Cox5b, Cox7a2, Cox7b, Cox8a, Creb3, Csf1, Ctps1, Ctsd, Dcun1d5, Ddx28, Depdc7, Dhh, Dstn, Dynll1, Ecscr, Eda2r, Eif1a, Eif2b5, Eif2s1,
Eif3i, Eif3l, Elob, Elof1, Emb, Emc3, Emg1, Emp1, Ercc1, Esd, Eva1c, F2r, Fam107b, Fam110c, Fbxw8, Fez2, Fkbp5, Ftl1, Gars1, Gba1, Gipc1, Glipr2, Glrx3, Gm10053, Gm10123,
Gm10177, Gm12481, Gm29216, Gm9830, Golt1b, Gpx4, Gsn, Gtse1, H6pd, Hebp2, Hexa, Hid1, Hmga1, Hmox1, Hspb1, Hspb8, Htra2, Igf2bp2, Jtb, Lamp1, Litaf, Lmna, Lox, Lpin3, Ltbr,
M6pr, Mapkapk3, Mgmt, Minpp1, Mrpl20, Mrpl33, Myl12a, Myl6, Nadk, Ndufa7, Ndufs3, Nectin2, Nme2, Odc1, Orai2, Osbpl5, Pawr, Pfdn1, Pgam1, Pgam5, Pgk1, Pgs1, Phb1, Phlda3, Pkm,
Plin2, Plpp1, Ppia, Ppib, Ppp1r14b, Prdx4, Prdx5, Prmt2ip, Prnd, Procr, Prss23, Psmb4, Psmc3, Psmd4, Psmd8, Pgf, Ptgis, Qsox1, Qsox2, Rars1, Rbm3, Rer1, Rhoc, Rhoj, Rnd1,
Rnd3, Rnh1, Rpl10, Rpl10-ps3, Rpl13, Rpl27-ps3, Rpl36al, Rpl37, Rpl37a, Rpl41, Rpn2, Rps14, Rps18, Rps19, Rps27l, Rps28, Rps29, Rras2, Rtraf, S100a10, S100a6, Sap18b, Sat1, Sdc4, Sec13,
Selenof, Sem1, Serpinh1, Sfxn1, Sgk1, Shc1, Slc20a1, Slc25a4, Slc35e4, Smim7, Smpd3, Snrpd2, Snx8, Spon2, Sptlc1, Swi5, Taldo1, Tbrg1, Tceal8, Tceal9, Tcp1, Tes, Thbs1, Thyn1, Tle5,
Tmem43, Tmem47, Tmsb4x, Tnfaip2, Tnfrsf12a, Tpm4, Trappc4, Trappc6a, Trip6, Trnp1, Ttc13, Tuba1a, Tubb2a, Tubb4b, Tubb6, Txndc17, Ube2i, Ube2s, Uchl1, Ugt1a7c, Uqcc2, Vti1b, Wdr1, Wdr36, Zwint
